Organism: Homo sapiens
Source: Enrichr library LINCS L1000 Chem Pert Consensus Sigs
Set type: genes differentially expressed after treatment with a drug or compound
Resource: https://maayanlab.cloud/sigcom-lincs/#/Download

Up-regulated or higher (245):
ABCB1, ABCC4, ABCC5, ACAA2, ACKR3, ACSM3, ADD3, ADGRG2, ADIRF, AGR2, AK4, AKR1B1, AKR1C1, AKR1C2, AKR1C3, ALDH1A1, ALG5, AMIGO2, ANXA4, AOC1, AREG, ARL4A, ASPA, AUTS2, BCAS1,
BDH2, BICC1, BIN1, BMP4, BMP6, BST2, BTBD3, BZW2, C2CD2, CA2, CADPS2, CASP4, CBR3, CCL19, CD38, CDC20, CDKN1C, CEACAM6, CHMP4A, CHMP6, CITED2, CLIC2, COG2, CORO1A, CPA3,
CPT1A, CRISP3, CRYAB, CRYL1, CTBP2, CTSO, CXCL12, CXCL9, CYBA, DAB2, DACT1, DCAF10, DCTD, DEPTOR, DIP2C, DIXDC1, DKK1, DLK1, DNAJC12, DPEP1, EGR2, ELN, EMX2, ENPEP, ENPP2,
EPCAM, EPHX1, EPS8, ESR1, EVA1B, FAM149A, FBP1, FGFR1, FGFR3, FHL2, FKBP10, FTH1, FUCA1, FXYD2, FXYD5, GALNT11, GALNT6, GALNT7, GAREM1, GMPR, GNG11, GOLM1, GPNMB, GPR137B, GPX2,
GRAMD2B, GRB14, GRWD1, GSTZ1, GZMK, HDDC2, HLA-B, HLA-C, HLA-DPB1, HOXD11, HSPB7, IFRD2, IGFBP2, INTS3, ITGAE, ITM2A, JADE2, KANK2, KCNJ15, KCNJ16, KIF14, KIT, KRCC1, KRT18, KYAT3,
LANCL2, LDHB, LIPT1, LSM5, MAF, MAP7, MET, MGP, MITF, MLLT3, MMP12, MN1, MYH11, MYL5, MYOF, MZT2A, NDNF, NPM3, NQO1, NR1H3, NRCAM, NRIP1, NYNRIN, PBLD, PBX1,
PCP4, PDE1A, PDGFD, PDZK1, PENK, PFKP, PHACTR2, PHLDA1, PKD2, PKP4, PLAAT3, PLEKHA5, PLK1, PLLP, PLPP3, POLR2I, PPFIBP2, PROM1, PRPF4, PRUNE1, PSMB4, PSMB8, PTGDS, PTGIS, PTK7,
PTPRD, QPCT, RAB13, RAB15, RAB20, RAB32, RARRES2, RBM47, RHOBTB1, RIDA, RMND1, RRAGD, RXYLT1, SCAF11, SEMA3C, SEMA4C, SERPINE2, SFRP4, SIX1, SLC35D2, SLC37A4, SLC3A1, SLC7A5, SLC7A7, SMAGP,
SNRNP25, SPINK1, SPINT2, SPR, SPRR3, STAR, STEAP3, STOML2, SULF1, SYNE1, SYNJ2, TBC1D12, TBC1D16, TBL1X, TCF25, TFEC, TFF1, TFF3, TFPI2, TGIF1, TIMM13, TIMM9, TMBIM4, TMEM176A, TMEM176B,
TMEM243, TMEM47, TNFRSF11B, TPBG, TPD52L1, TRAF5, TRAPPC2L, TRIP6, TSPAN8, TSPYL5, TXNDC9, UCHL1, UPP1, VAMP8, VCAM1, WTAP, WWOX, ZBTB38, ZNF586, ZSCAN18

Down-regulated or lower (243):
CSTA, NECAP1, TNFRSF12A, RTN2, CLDN8, SPRY4, BAALC, CPA4, CXCL14, PKIA, DHRS2, KRT6A, TMSB15A, CCDC86, FKBP1A, GOLT1B, DNAJB1, RIMS3, LRRN3, APOC2, CHI3L1, AHNAK, CSRP1, CD36, FSD1,
CHI3L2, SERPINA3, OLFML2A, CYP1A1, HMGCS1, THBD, KLK5, PRSS12, KRT17, SPARCL1, MYH9, APOB, ARHGAP29, KLK7, S100A7, EMP1, MMD, KRT2, IFT57, ENO2, ARPP19, ACSL3, PLK2, SCN3B, IGF2BP3,
GPRC5A, DSC3, ST6GALNAC5, DHCR24, SERPINC1, AQP3, SECTM1, ARG1, GNG5, OPN3, NFATC3, RGS16, ADIPOQ, ATF3, TM4SF1, FABP7, CENPE, KLK11, ACACA, SERHL2, ELOVL4, KLK8, EIF1AY, OAS2, MAGEA3,
COPS7A, ZBED2, KCTD12, MSMO1, KRT16, CYP51A1, CD44, MAPK6, DDX3Y, VPS28, SFRP1, CDK6, DSC1, MAGEA1, TSPAN7, SLC5A6, MYO1B, PCOLCE2, MAGEA6, GC, SYNE2, RGS4, SYBU, ELOVL5, CCDC88A,
APOA2, CYP26B1, PTX3, FLG, INHBB, SDC3, KLK10, PEG10, PIP, NMNAT2, IKZF1, LPL, LEF1, SQLE, RPS4Y1, NAMPT, IDI1, NVL, TYMP, ATAD2, FCGR3B, ITIH2, MT1E, GADD45B, PDZD2,
HAL, SPINK5, ITIH3, GAS7, F5, SPEN, ALDOC, PRDM2, MT1G, CALML5, ARC, PGC, KRT23, DUOX1, MLF2, APLP2, SERPINA1, FGG, ARID4B, ALDH1A3, KDM5D, GABRP, HSPA6, RGS2, MAOA,
PON3, MORF4L2, CCN1, MYBPC1, TCTA, HSD17B6, DIO2, CCL20, VAMP1, LMO3, NELL2, TGFBI, NPTN, LGALS1, NCF2, KRT1, KRT6B, SDC2, PECR, CST6, PAPSS1, SLC34A2, CDSN, RAB7A, GAP43,
APCS, TMEM45A, DNAJB6, CXCL8, SLPI, NSG1, CLIP1, KRT81, FRY, SLC16A1, CD55, DEGS1, FAM234B, PI3, APMAP, ORM1, IER5, PLA2G2A, EDN1, FABP4, CD93, PPL, SCG2, F12, FZD6,
KCTD5, PIEZO1, CSGALNACT1, CLDND1, POLR2L, CAMK2N1, TRPM4, KRT7, CCN2, AGTR1, ADIPOR2, SCEL, CNN3, S100A9, FASN, SAA4, MAGEA12, PLPPR4, STMN2, SCGB2A2, SCGB1D2, MRPS16, CLIC5, TMEM158, SLC30A1,
F2R, SLC1A1, CXADR, CPS1, RAB11FIP1, SERPINB2, VTCN1, KLK6, AHSG, FGA, SERPINB7, AKAP12, SERPINF1, DSG1, LY6D, LMO4, SERPINB9, LRRFIP1

Gene list: MRS-1845
